Organism: Homo sapiens
Source: Harmonizome dataset LINCS L1000 CMAP Chemical Perturbation Consensus Signatures
Set type: small molecule perturbation
Association: gene-small molecule associations by differential expression of gene following small molecule perturbation
Measurement: gene expression by L1000 assay

Increased expression (249):
TRADD, C1orf54, COQ7, TAAR3P, ABCB7, TCEAL1, STXBP2, CREBL2, SCARB2, LYRM1, TARBP2, PIN4, MAB21L1, G6PC2, PTEN, RIN2, ECI1, LYRM4, MLYCD, KARS1, IKBKE, GEMIN8, PDK4, SYNJ2BP, LRCH3,
RCOR3, KRABD4, ZNF484, COX11, ACOX3, CD83, KRT38, CSRP2, RFTN1, GSTCD, SPRING1, CPED1, ADAP2, TGFBR1, CGA, PRPS1, ETV3, CDKN2C, ACOX2, ANKRD49, SMUG1, SAMD4A, NDUFB2, FBXL15, AZGP1P1,
DRC8, SLC35E3, NUDT7, MRPS14, ATP5MC2, MAPK10, MAP3K13, DNAJC12, ADGRL3, POLR2C, SPATA6, C1orf21, PYROXD1, SPRYD7, GCFC2, ZFX, DNAJC9, PHKA1, HEMK1, TPCN1, RPL23AP7, GTPBP8, HEMK2, NOVA1, PKIG,
SEC31B, ING3, TLR5, ATG7, ZNF292, DIO2, ZNF639, RNGTT, TRMT2B, ENSA, APOBEC1, HHEX, PUS7L, DET1, PSG7, ZBED8, ASB13, SOCS6, NBEA, DENND2B, ABHD14A, UBE2L3, MGAT4A, LDLRAD4, OCEL1,
C1QA, CEP70, CSTF2, MUTYH, CSNK1D, LZTR1, MAP3K7CL, KXD1, KCNJ16, BDNF, ZFP2, NFE2L2, HCRT, FLVCR2, GABRG2, CD63, EMC6, FZD7, SELPLG, SLC12A3, FCGBP, NME3, PDK2, RET, PNPLA4,
MTARC1, SCNN1G, VSIG10, PPARGC1A, RAD51B, FGF2, ERI2, COA3, STEAP4, CLCN5, KRT33B, SYNM, MAGI2, BTD, EPCIP, STAG3L4, COX16, USE1, LMOD1, HMGN5, KCTD3, CCDC82, SLCO1C1, ANKRD28, NUBP1,
EMC9, CD3D, RRAGB, TBX3, ASTN2, MPG, PIK3IP1, ODAM, KLRB1, MCM9, PLPP3, ARMCX4, SCRN3, TXLNG, DNAJC28, PPP3CC, RPH3AL, BMPR1A, TRAF1, PITPNC1, SETMAR, BRIX1, SFXN3, NOC3L, CRBN,
SOBP, CDKAL1, NRIP3, LPAR1, DENND2A, TCEAL9, UTP14A, HEATR3, GATD3, ABCD2, TRPC1, GPR65, ADAM22, MORC4, PECR, SULT1A1, BCO1, NR2F1, FAM13A, RITA1, FPGT, PLGRKT, MRPS11, XPNPEP3, ACADSB,
SCO2, EIF2D, RBPMS, BAG5, CXCL14, COQ9, CRCP, TTC12, THSD7A, RIMS2, TSEN2, TAS2R8, TRIM9, SLC25A12, MRPL46, IFT70A, ATP5MJ, TERF2, STX2, PSMB10, NME4, MRPL40, ICAM1, ARHGAP12, NTRK2,
MBTPS2, LDAF1, SH3BGRL, HTN3, CHM, SMURF2, SDR39U1, AHCYL2, ARF3, HK2, TAGLN, MTARC2, CA14, TMEM254, MID1, NDUFA9, TRIM23, ZIC4, GPN1, ZBTB38, ZFP30, CNGA3, FAM184A, ETV1

Decreased expression (244):
ZC3H13, RGS14, HSD17B1, TACR3, SLC26A6, KDM2A, GPR107, KCNAB2, MXD1, GDF15, PNOC, PDYN, TEAD3, PRKCG, EPHB6, DLX5, STX11, FAM182A, PAPSS1, FUT1, KCNJ4, SH3GL3, ROCK1, HOOK1, PRRG3,
CLDN14, CR1, GTF3C5, IKZF3, BAHD1, PNMA3, NRDC, CCNE1, GPC1, CYP2D7, SLC1A5, PELI1, API5, PRKACA, SMARCC1, CLDN9, ZNF106, GLI3, TRPV4, NUCB2, RFX1, ARL4D, BMPR2, EMX1, SLC13A4,
CKAP5, EXTL3, ATOSB, SOX17, CASS4, TNNI3, CEACAM1, RAC2, HSP90AB1, NPPA, NOTCH1, GJB5, EGR3, PLXNB3, KLK8, ANKRD27, KCTD17, ITIH1, MRTFA, FOXO1, MPIG6B, MPPED1, ARID3A, GPR132, FETUB,
CBARP, CCNA1, ATP8B3, FAM30A, RS1, SLC16A5, PGM1, SH3BP4, MYCBP2, NRGN, PPIL6, GIPR, TUT1, EPN1, TONSL, SPON1, SSTR4, SLC22A1, GLO1, S100G, PLCG2, MAST3, EPYC, ELK1, PDGFB,
ALPP, CALB1, MTDH, CYP2E1, CORT, CBX2, CD70, INPP5D, GJA3, PDE4DIP, PPP6R1, HROB, KHDC4, ZNF814, FGF18, SERINC5, WNT6, FCHO1, TOP6BL, MAST1, CRYBG2, WNT7A, ARPC2, IGF2-AS, CDK5R1,
GYS1, POTEKP, EMILIN1, OTUB2, NSG1, CD79A, RUNX3, ASF1B, TP73, TSC22D4, TDO2, MATN1, RBM4, TUBG1, RBM38, SEC62, MORN1, SMC4, TSPO2, SAA3P, ZNF365, GRK1, DLGAP2, DAGLA, ADAM29,
OSBP, PADI3, OR10H2, SLC35E2B, MAP4K2, CDK2AP2, IQGAP1, GALNT3, APCS, FBXW7, HOXD10, PCDHA6, CCS, EIF2S2, NCOA3, NTRK1, GHRH, LRP12, RPA1, ZNF215, SPDEF, SLC3A2, TUBA8, PMAIP1, TRIM26,
GFRA3, SEC14L1, STK3, GALR2, TGM5, AREG, AGER, HSPB3, PROSER1, EPRS1, IGF2R, DRC11, PLPPR2, CRP, RASAL1, HCG9, RAB2A, UBXN4, TMED10, PRODH, GADD45A, INHBA, GP9, TSEN34, TMSB10,
SERINC3, F11, PDE1B, TCOF1, PCDHB8, TMEM40, BRD7, EFNA1, FCRL2, SEL1L, FMNL1, EIF5B, COMP, MGAT3, CCDC40, PMS2P4, MUC16, H2BC9, NCAPD2, PAPSS2, CSNK1G1, CDKN1A, PRRC2A, TAF2, CPSF1,
LILRB3, CTSD, ASRGL1, FHOD3, ADIPOR1, SPEF1, GCNT4, PPP6R2, KHDRBS1, POU2F2, CYTH2, IRF4, ACTR2, CALY, SEMA4A, KRT81, HSPH1, CAMKV, SYT13

Set: BRD-K96549574
